Organism: Homo sapiens
Source: Enrichr library LINCS L1000 Chem Pert
Set type: genes differentially expressed after treatment with a drug or compound
Resource: https://clue.io/

Up-regulated or higher (82):
FBXL12, SLC5A6, PLXDC1, DCAF10, PLCE1, AKAP9, MAIP1, CBLL1, ALG8, CROCC, SPPL2B, RFPL2, PROS1, EMX1, JUN, CDK4, ITGA7, TBC1D1, EDA, RRP8, DNMT3L, CDH3, EPOR, CCL25, AGL,
CEP76, JPT2, CDHR1, ERLIN1, CD40, SLC27A3, CLTA, GPD2, KIAA0753, ABCC8, NR2F6, NOTCH1, CHRNA9, PHKB, ALDOB, ASRGL1, ARHGAP28, KIF15, NEU2, SNAPC3, PODXL, AKR1C2, SLC30A10, HDGFL3, SNCA,
SLC3A2, DRD2, RPL31, STXBP2, POLR3F, ARID5A, HSD17B11, DYNC2LI1, FAM149B1, TRIM13, KDM4B, CPD, COL8A2, PNLIPRP2, GTF2H3, CYP2W1, C2CD5, HLA-DOA, SSTR3, MNAT1, IGHM, PPARG, GRM5, GUCY1B1, FAM13B,
TRAP1, ADH5, PTK2B, STK10, ATP6V0E1, APEH, ADCY2

Down-regulated or lower (27):
- ARHGAP25 (Rho GTPase activating protein 25)
- ATG3 (autophagy related 3)
- ATP6V1D (ATPase H+ transporting V1 subunit D)
- ATP8B4 (ATPase phospholipid transporting 8B4 (putative))
- AUP1 (AUP1 lipid droplet regulating VLDL assembly factor)
- BAD (BCL2 associated agonist of cell death)
- BTD (biotinidase)
- CACNA1I (calcium voltage-gated channel subunit alpha1 I)
- CACNB1 (calcium voltage-gated channel auxiliary subunit beta 1)
- CALU (calumenin)
- CBR3 (carbonyl reductase 3)
- CCND3 (cyclin D3)
- CHL1 (cell adhesion molecule L1 like)
- DGCR6L (DiGeorge syndrome critical region gene 6 like)
- DNAJC1 (DnaJ heat shock protein family (Hsp40) member C1)
- EED (embryonic ectoderm development)
- EML3 (EMAP like 3)
- GINS2 (GINS complex subunit 2)
- KAZALD1 (Kazal type serine peptidase inhibitor domain 1)
- LAMA3 (laminin subunit alpha 3)
- LHCGR (luteinizing hormone/choriogonadotropin receptor)
- NRIP3 (nuclear receptor interacting protein 3)
- P2RY14 (purinergic receptor P2Y14)
- PRKCI (protein kinase C iota)
- SNTB2 (syntrophin beta 2)
- XBP1 (X-box binding protein 1)
- ZNF862 (zinc finger protein 862)

Gene set: CPC006 A549 6H-niguldipine hydrochloride-10.0
